CPC019 HT29 6H-wortmannin-10.0
Homo sapiens, Enrichr library LINCS L1000 Chem Pert

Set type: genes differentially expressed after treatment with a drug or compound
Resource: https://clue.io/

Up-regulated or higher (45):
ABHD2 ADA ADCY3 ADCYAP1 ADM ALOX5AP ANKRD12 ANXA2P2 APBB2 BCL6 BIRC2 CALU CAPN10 CCNA2 CCND2 CCT6A CD81 CDC14A CFH CLN3 DENR DNAJC6 DPM2 EBP ELK1
EP300 GTF2H3 HERC5 HK1 MRPL12 NRSN2 NRTN NTRK2 PKP3 PROS1 PTGDR RABL6 RAP1GAP SPACA9 SPAG7 STX1A SUGCT TP53 ULK2 VWA7

Down-regulated or lower (47):
- HS3ST1 (heparan sulfate-glucosamine 3-sulfotransferase 1)
- FTCD (formimidoyltransferase cyclodeaminase)
- TASP1 (taspase 1)
- CSNK1G1 (casein kinase 1 gamma 1)
- DRC4 (dynein regulatory complex subunit 4)
- GPD2 (glycerol-3-phosphate dehydrogenase 2)
- AGFG2 (ArfGAP with FG repeats 2)
- GFRA2 (GDNF family receptor alpha 2)
- RGS10 (regulator of G protein signaling 10)
- PTPRK (protein tyrosine phosphatase receptor type K)
- TCERG1 (transcription elongation regulator 1)
- ABCA6 (ATP binding cassette subfamily A member 6)
- GAD1 (glutamate decarboxylase 1)
- E2F3 (E2F transcription factor 3)
- CTTN (cortactin)
- CDK7 (cyclin dependent kinase 7)
- GNA11 (G protein subunit alpha 11)
- APBA2 (amyloid beta precursor protein binding family A member 2)
- ARSJ (arylsulfatase family member J)
- NPC1 (NPC intracellular cholesterol transporter 1)
- FLNB (filamin B)
- JMJD7 (jumonji domain containing 7)
- GIP (gastric inhibitory polypeptide)
- CALB1 (calbindin 1)
- COPS7B (COP9 signalosome subunit 7B)
- AKR1B1 (aldo-keto reductase family 1 member B)
- BDH2 (3-hydroxybutyrate dehydrogenase 2)
- FAT1 (FAT atypical cadherin 1)
- AIF1 (allograft inflammatory factor 1)
- AIP (AHR interacting HSP90 co-chaperone)
- FBN1 (fibrillin 1)
- HLA-DRA (major histocompatibility complex, class II, DR alpha)
- DPP6 (dipeptidyl peptidase like 6)
- TBX19 (T-box transcription factor 19)
- EED (embryonic ectoderm development)
- GRAMD4 (GRAM domain containing 4)
- HINT1 (histidine triad nucleotide binding protein 1)
- EDA (ectodysplasin A)
- ATP8B4 (ATPase phospholipid transporting 8B4 (putative))
- NCK2 (NCK adaptor protein 2)
- ABHD2 (abhydrolase domain containing 2, acylglycerol lipase)
- ABCA5 (ATP binding cassette subfamily A member 5)
- SESN1 (sestrin 1)
- EXTL3 (exostosin like glycosyltransferase 3)
- GABRQ (gamma-aminobutyric acid type A receptor subunit theta)
- CDK13 (cyclin dependent kinase 13)
- TIMM9 (translocase of inner mitochondrial membrane 9)
